BRD-K71424148
Homo sapiens, Harmonizome dataset LINCS L1000 CMAP Chemical Perturbation Consensus Signatures

Set type: small molecule perturbation
Association: gene-small molecule associations by differential expression of gene following small molecule perturbation
Measurement: gene expression by L1000 assay

Increased expression (61):
- ETV1 (ETS variant transcription factor 1)
- FGFR2 (fibroblast growth factor receptor 2)
- MEAK7 (MTOR associated protein MEAK7)
- CHAT (choline O-acetyltransferase)
- PHKG2 (phosphorylase kinase catalytic subunit gamma 2)
- NUP214 (nucleoporin 214)
- LDHA (lactate dehydrogenase A)
- AAR2 (AAR2 splicing factor)
- AVPR1B (arginine vasopressin receptor 1B)
- EDF1 (endothelial differentiation related factor 1)
- TBP (TATA-box binding protein)
- NRIP3 (nuclear receptor interacting protein 3)
- PIGR (polymeric immunoglobulin receptor)
- ZMAT3 (zinc finger matrin-type 3)
- IKBKG (inhibitor of nuclear factor kappa B kinase regulatory subunit gamma)
- CHFR (checkpoint with forkhead and ring finger domains)
- DNAJC4 (DnaJ heat shock protein family (Hsp40) member C4)
- PCDHA6 (protocadherin alpha 6)
- SEZ6L2 (seizure related 6 homolog like 2)
- BCAT1 (branched chain amino acid transaminase 1)
- KCNK2 (potassium two pore domain channel subfamily K member 2)
- ICAM3 (intercellular adhesion molecule 3)
- MECP2 (methyl-CpG binding protein 2)
- FKBP15 (FKBP prolyl isomerase family member 15)
- BAD (BCL2 associated agonist of cell death)
- N4BP1 (NEDD4 binding protein 1)
- SLC27A3 (solute carrier family 27 member 3)
- GALR3 (galanin receptor 3)
- MT4 (metallothionein 4)
- CHD2 (chromodomain helicase DNA binding protein 2)
- MOG (myelin oligodendrocyte glycoprotein)
- FBP1 (fructose-bisphosphatase 1)
- KANSL1L (KAT8 regulatory NSL complex subunit 1 like)
- ALDH2 (aldehyde dehydrogenase 2 family member)
- NDST2 (N-deacetylase and N-sulfotransferase 2)
- FAM168A (family with sequence similarity 168 member A)
- TBC1D8 (TBC1 domain family member 8)
- RPS2 (ribosomal protein S2)
- LOXL3 (lysyl oxidase like 3)
- RPS5 (ribosomal protein S5)
- SH3GLB2 (SH3 domain containing GRB2 like, endophilin B2)
- TENM3 (teneurin transmembrane protein 3)
- ANKRD36 (ankyrin repeat domain 36)
- NCF1C (neutrophil cytosolic factor 1C (pseudogene))
- KRT34 (keratin 34)
- NRSN2 (neurensin 2)
- CEP112 (centrosomal protein 112)
- DCAF4 (DDB1 and CUL4 associated factor 4)
- POLR2G (RNA polymerase II subunit G)
- TNFAIP8 (TNF alpha induced protein 8)
- HRH3 (histamine receptor H3)
- SCGB1A1 (secretoglobin family 1A member 1)
- CUX1 (cut like homeobox 1)
- MCUB (mitochondrial calcium uniporter dominant negative subunit beta)
- NFATC4 (nuclear factor of activated T cells 4)
- DDX41 (DEAD-box helicase 41)
- MVB12B (multivesicular body subunit 12B)
- COLGALT2 (collagen beta(1-O)galactosyltransferase 2)
- ZNF385D (zinc finger protein 385D)
- RPS6KA3 (ribosomal protein S6 kinase A3)
- METTL16 (methyltransferase 16, RNA N6-adenosine)

Decreased expression (49):
PCBD1 PAFAH1B3 FGF23 KIAA0319 ETNPPL CDC42 RHEBP1 ATP1B1 ST7 HOXC4 NEK9 PUF60 BIRC5 PDS5A ARFIP2 POLR2B PFDN2 GLT8D1 CELF3 GPR75 THRA POU4F1 NDRG2 LAX1 LRRN2
LAMA1 CBFB CALU MYLK3 NME7 LSM14A FKBP4 GP2 MLXIPL KLRB1 ATF1 SDHB DECR1 CCDC71 PGM3 CXCL12 DUSP26 HSDL2 GPR45 ETHE1 HNRNPA0 TPMT MYL10 RIMBP2
